# LJP009 HA1E 24H-JNK-IN-5A-10

Organism: Homo sapiens
Source: Enrichr library LINCS L1000 Chem Pert
Set type: genes differentially expressed after treatment with a drug or compound
Resource: https://clue.io/

Up-regulated or higher (75):
ACSL3, AQP3, BACE2, CA2, CALM1, CCL5, CCND1, CDC42BPA, CHD7, CHGB, CHL1, CHPT1, CKLF, CLC, CRIM1, CXCL8, DLC1, EFNB2, EPAS1, ETS1, F2R, FCMR, FOSL1, GMFG, GNA11,
GPR171, GRAMD2B, GRIA2, H1-2, H2AC6, H2BC12, H2BC12L, H2BC4, H2BC6, H2BC7, HOXB6, ITGAV, KCTD12, KIF5B, KLF6, KRT81, LAPTM5, LIMS1, LPP, LTB, MAN2B1, MAP4K4, MARCKS, MMP9, MTDH,
MYO10, MYO5A, MYO6, NCKAP1, NELL2, NES, NOL7, PHLDA1, POSTN, PTX3, RGCC, RGS10, S100A1, SAT1, SCRG1, SEC62, SERPINE1, SMTN, SPAG9, SPATS2L, STX1A, TCL1A, TM9SF3, VDAC1, WSB2

Down-regulated or lower (98):
ACKR3, AKR1B10, AKR1C1, AKR1C2, AKR1C3, ALDH3A2, ASCL1, ATP1B1, ATXN10, BLCAP, BNIP3, BTG2, CADM1, CCL2, CD24, CDC25B, CDH11, CDK1, CDKN1C, CEBPB, COL6A3, CP, CPE, CXCL12, DAPK1,
DCN, DEPP1, DPYSL2, DPYSL3, EPHX1, FHL2, FIS1, FZD7, GALNT14, GINS1, GPX3, GSPT2, GSTA4, HBB, HILPDA, HK2, HMGN3, HOXA10, HSPB8, IDH1, IFI44L, IGFBP3, IGFBP5, IL1RN, IMP3,
IMPA2, KIAA0930, KLF4, LPCAT1, LY6E, MAGED1, MFAP4, MGP, MLLT11, MN1, MSH6, MYH10, NREP, PGM1, PHGDH, PIK3R1, PLAGL1, PPL, PPP1R3C, PTGIS, PTHLH, PTN, S100A8, S100A9, SCN3A,
SCPEP1, SERPINA1, SLC2A1, SMCO4, SOD2, SOX4, SPAG4, SPTSSA, SRSF7, TCTN1, THBS2, TLE4, TMEM45A, TNNC1, TOP2A, TSPYL5, UBE2A, UCHL1, VCAN, WFDC2, WNT5A, YTHDF1, YWHAE
